Tolmetin_SNU-1
Homo sapiens, Harmonizome dataset Tahoe Therapeutics Tahoe 100M Perturbation Atlas

Tolmetin perturbation in SNU-1 cell line (Tahoe Therapeutics)

Set type: drug perturbation
Association: gene-drug perturbation associations by differential expression of gene following drug perturbation
Measurement: gene expression by RNA-seq

Increased expression (100):
TMSB4X RPL3 HSP90AB1 ITGB1 SRRM2 DSCAM HNRNPA1 ADAM10 NUP58 PPP1R15A EZR KDM3A CAMTA1 MYH9 RPS2 DYRK1A PCBP2 NCKAP1 KDM6A PDGFC PPP3CA ENO1 BNIP3L UBA6 SYNCRIP
ANKRD11 SET NAMPT ZNF292 PABPC1 CCNL1 FNDC3B ZFAND3 PPP2R2A PRRC2C KMT2E KMT2C ADAM9 HNRNPA2B1 SBF2 HSPD1 PTK2 ZNF148 GOLGA4 RNF145 EIF4A2 MSN DNAJC5 UBR5 SETD5
EEF1A1 ARGLU1 ELP2 TOP2B PRPF38B ACTR3 PDS5B INSIG2 RPS18 SPTAN1 RAD23B DST PNN RBPJ XPOT CHD7 WAC MED13L SAMD4A RBM26 RBM39 PDIA6 CSDE1 ECPAS CNOT6L
HDGF PRELID2 YME1L1 RAB6A LOXL3 SNX9 BNIP3 POLR2B EIF1 EIF4A1 RPS3 GBE1 ZEB1 TPI1 MYL6 ELOVL5 TMEM65 SSBP2 MINDY2 HIVEP2 MXI1 SP3 KDM4C RIOK3 HUWE1

Decreased expression (100):
GAPDH HSPA5 SCD CPED1 PDE4D B3GALT1 FOXP1 TPT1 CCND1 BMP10 PTMA RBMS3 RPS6 RPLP1 LDHA ACTG1 NBEA GCNT1 SLC1A3 S100A6 RPS8 DLG1 EXT1 RAB7A PDE4B
RPL28 ASH1L EGFR MYO5C LOC112694756 RFC3 S100A9 ARL6IP1 RPL34 CITED2 S100A4 RPS13 RPS24 RPL27A NFE2L2 TAF1D ZBTB20 DUSP6 HSPB1 INPP4B IRF2BP2 GNAS RPLP0 PRUNE2 AHNAK
FUS NIPBL ROCK2 PNRC1 NT5C2 IFI16 RPL38 RPL36A HEG1 AHI1 HLA-B CYB5B NFIA TNFRSF11B NAV2 FTL SMC4 SCLT1 HJURP DIAPH3 S100A10 ATRX DDX17 ZMYND8 HNRNPK
BSG CACNB4 CCNI RPL35A LOC102724023 CUX1 USP15 RPL31 GNB1 SPRY4 ATG7 GALNT5 TUBB4B TTC28 CMSS1 HSPH1 SPRY2 CENATAC RPS25 TASOR2 SSH2 ERC2 RPL19 PPDPF RPS16
